# PLD3

Organism: Homo sapiens
Source: CM4AI KOLF21J CRISPRi Gene Perturbation Atlas, Harmonizome

Up-regulated genes (212):
PARL, WDR97, AMBN, PNLDC1, ITGB3, TNNT1, ABCD1, ECM1, SPATA46, PRR35, FGF23, PCDHAC2, FGF10, HNF1B, F2RL2, DYNLT4, PCP2, C4BPA, LRRN4CL, H3-5, PHOX2B, NDUFA10, ATP6V1H, TGM1, ZC3H12D,
PAX6, GREP1, PGLYRP2, NUDT18, RNF166, GJB1, BIRC7, TRPV6, FOXP3, NUDT4, PTPRH, TNFRSF9, CYP26B1, OVCH1, ITGB7, ZNF571, RNF227, HUS1B, OTOR, KRT72, HES2, DDC, PIRT, PSMA6, P2RY11,
GCM2, CSNK1E, CD86, SLC24A4, ZCWPW2, VWA3B, SLC8A3, PPP1R14C, BCL2L14, IL17C, ZNF575, PKHD1L1, GABRA4, BMP2, MCIDAS, LOC124903372, SDF2, SMIM17, OR14A16, SPATA22, GPR25, HLA-DRB5, SPMIP9, CIMIP6, KDM7A,
C1QTNF8, ZSCAN5B, REV1, DDX39B, ZNF577, SLC7A4, NR4A2, MLLT11, WFDC8, NPSR1, IQCC, FRMPD1, TIGD3, DNAJB12, GFI1, MSX2, KPNA2, ESPN, ANKRD34A, CHAD, SLC37A2, EGR1, FUT5, PADI3, SLC25A42,
SKOR2, NEK11, IL16, NDST4, DRC7, GRAMD4, OR5H2, C9, RCHY1, GJA3, ATP6V1B2, MROH2A, IFT70B, ADRA1B, COL17A1, GPR26, FAM90A26, GASK1B, AHNAK2, IRX5, CLDN9, GGT5, PCYT1B, SH2D1B, IFNE,
SHISA8, CEACAM16, C2orf78, S100G, ANGPTL3, TMEM52, SMIM39, MEP1B, HBB, NCMAP, ATP4A, CRYGA, ANXA7, DDX4, STK17A, PEAK3, PLA2G10, CXCL2, IGF2, OBSCN, TMEM176B, NPIPB8, OIT3, IMPG1, RAET1E,
CD8A, TPTE, PCDHGA7, NPFF, ACSL5, RAB11A, CGB7, PON1, SLC7A2, NUF2, RAB2A, DLGAP4, ZNF684, TNNI1, SMIM45, PHOX2A, FSHR, C2orf66, ARSH, ICAM2, SOAT2, GNL3, PAPOLG, SAV1, TSNARE1,
COG3, GCM1, NIM1K, DIO3, SIDT1, HORMAD1, FAM81B, CTSV, HBG2, LGALS12, CATSPERH, GADD45GIP1, YY2, CRYGD, OR6F1, CASS4, SLC22A8, EGR3, HAPLN3, ESPNL, NRGN, NFAM1, SPRED3, COQ3, CXCL13,
NLRP8, ST3GAL4, CIROZ, IL17REL, KIAA1755, COL1A2, SHBG, CSTF1, GIP, C1orf159, LYL1, IMPG2
